Amoxicillin-1100 mg/kg in Water-Rat-Liver-3d
Rattus norvegicus, Enrichr library DrugMatrix

Set type: genes differentially expressed in rat or human cells and tissues after a compound
Resource: https://ntp.niehs.nih.gov/drugmatrix/

Up-regulated or higher (333):
Tat, Fgb, Ssr3, Sert1, Prdx1, C1qc, Pklr, Rps11, G0s2, Mgst1, Acta2, Dus1l, Vtn, Bhlhe40, Hal, Sdf4, Mrpl18, Rpl35a, Mgat3, Ppp1ca, Slc7a9, Selenop, Nit1, Mag, Atp5f1a,
Pdk4, Cct2, Agtrap, Cyp2a2, Rnaset2, Serp1, Amfr, St3gal6, Hhex, Hmga2, Atp5mc1, Idi1, Agxt2, Atp6v0b, Adora1, Cfi, Acox2, Irf7, Spp2, Ndufa3, Apoa1, Mrps16, Cebpa, Ndufs6, Hibadh,
Fbxw5, Gdi2, Acly, Adora3, Snrnp25, Selenbp1, Cd302, Ivd, Rbm3, Phlda1, Hspb3, Vps51, Fads1, Amacr, Ndufb7, Slc22a7, Shmt2, Comt, Tars1, Rpl39, Insig2, Serpina11, Dpy19l1, Abhd2, Qprt,
Pfdn5, Icam1, Klkb1, Gc, Acadvl, Alb, Manf, Cp, Rps7-ps20, C1h11orf98, Rpl29, Slc19a2, Hspa8, Trap1, Rpl23, Ier2, Pnrc1, Acadl, Rps15, Eci3, Man1a1, Rps5, Tmcc2, Fkbp11, Sod1,
Ndufs2, Pkdcc, Bcas2, C4bpb, Lamp2, Khk, Psma2, Psma4, Ppdpf, Cth, Rarres2, Id2, Ddc, Agt, Eef1b2, Rab21, Abca8a, Crot, Gsta2, Srd5a1, Mpc1, Inpp5d, Oaf, Ppp1r3c, Rbm8a,
Ciao2a, Nlgn2, Mrps35, Snw1, Trir, C1qb, Nubp1, Asgr2, Fth1, Hnrnpa1, Igfbp3, Slc38a4, Hspa5, LOC302085, Hpn, Nptxr, Itih3, Plg, Gys2, Ets2, Tsc22d1, Mtarc1, Fbp1, Lcat, Psmb4,
Med20, Zfp36l1, Luc7l2, Mogs, Slc2a9, Sdc2, Smim26, Fetub, Rpl10, Azgp1, Cxcl12, Pdia3, Psenen, Copb2, Lipc, Fah, Unc5a, Dnajc3, Lamtor2, Aldh6a1, RGD1565889, Vkorc1, RT1-Da, Map2k5, Adamts1,
Gne, Ctsl, Hmgn1, Cox18, Akap4, Id3, Usp18, Trappc8, Rps8, Cox5a, Tmem135, Serpina3m, Smad5, Or7a38e, Rnase4, Rgs2, Clic2, Gadd45a, Abcf2, RGD1565157, Echs1, G6pc1, Cox7b, C9, Sult1e1,
C1qa, Clu, Emc3, Irf9, Tbca, Swi5, Ppa1, Chst10, Tpt1, Cd63, Lypla1, Rps17, Sephs2, Ran, Gcgr, Rpl32, Sparc, Rdh7, Stard10, Gabarap, Gck, Kcna2, Fabp7, Prdx4, Ywhag,
Reln, Jun, Baat, Fabp2, C3, Dars1, Mrps7, Gk, Hsd17b10, Plpp2, Txnip, Itih4, Pdia4, Abat, Mrps28, F10, Cyp8b1, Slpi, Fads2, Cope, Sult2a1, Enpp2, Herpud1, Clcn1, Egr1,
Spon2, Aif1, Asgr1, Ccnl1, Pccb, Cyp7a1, Rida, Ifrd1, Gmppa, Plbd1, Psmb10, Junb, Creld2, Gch1, Msrb1, C1s, Mrpl41, Rps10, Slc25a25, Apoa5, Mfsd2a, H1f0, Pdia5, Col18a1, Pon1,
Prelid1, Sdf2l1, Inhbe, Cd74, Mat1a, Atf3, Ssr2, Il33, Klf6, Bsg, Pck1, Chac1, Tnf, Btg2, Bach1, Hspe1, Acp3, Gjb1, Tmem205, Cxcl1, Depp1, Ldlr, Pabir1, Araf, Tnfrsf9,
Hnrnpm, Il1a, Cpt1a, Slco1a1, Isca2, SULT1C1, Atp5f1d, Uqcrc2, Ugdh, Med4, Rbis, Prkd3, Fam162a, Oas1k, Cpn1, Suclg1, Cbs, Ang, Pth2r, Zfp36, Enc1, Puf60, Ndufs7, Grhpr, Serpind1,
Mrpl16, Nudt4, Wdr18, Cyp4f6, Hsd3b7, Fos, Proc, Gdf15

Down-regulated or lower (267):
Abcb11, Abcb6, Abcc6, Abhd14b, Acaa2, Acox1, Acsl4, Acy1, Adh1c, Adi1, Adtrp, Ahcy, Ak3, Akr1a1, Akr1c14, Akr1d1, Akr7a3, Alas2, Aldh3a2, Ammecr1l, Anp32e, Apcs, Apoa2, Apobec1, Apoc1,
Apoe, Apoo, Arap1, Arhgef19, Atp5mc2, Atp5mc3, Atp5po, Avpr1a, Bcap31, Bckdhb, Bkgd, Bola1, Brd9, Bri3, Bzw1, Ca5a, Cand1, Carhsp1, Cavin3, Ccdc47, Ccl6, Cd14, Cdc50a, Cdh1, Cideb,
Cisd1, Cisd3, Clp1, Cmbl, Cmc1, Cmpk1, Cnot9, Coa5, Cops4, Cops9, Creg1, Cxxc5, Cyb5a, Cyp1a2, Cyp2c11, Cyp2c22, Cyp2c6, Cyp2e1, Cyp3a18, Cyp3a23-3a1, Dab2ip, Dcxr, Decr1, Degs1, Derl1,
Dgat2, Dhrs1, Dhtkd1, Diaph1, Dpyd, Dram2, Dsp, Dynlt3, Echdc2, Egfr, Ehhadh, Eif4a1, Eif5, Emc10, Enpep, Enpp1, Enpp3, Ephx2, Esd, F5, Fabp1, Fahd2a, Fam98a, Fasn, Fbxo9,
Fmo5, Ftcd, Gamt, Gars1, Gbe1, Gclm, Gda, Glul, Glyatl2, Gnmt, Gnpnat1, Gpat4, Grpel1, Gstm1, Gsta3, Gstt3, Hacl1, Hp, Hp1bp3, Hprt1, Hrg, Hsbp1, Hsd17b6, HSD3B, Hspb8, Immt,
Inmt, Ip6k1, Irak1, Pnp, Kynu, Lamp1, Ldha, Ldhal1, LOC100125365, Lrp1, Lrpprc, Macrod1, Maob, Marchf6, Metap1, Micos10, Mif, Mpp1, Mrpl17, Mrpl28, Mtarc2, Mtch2, Mterf4, Myh9, Ndufa10l1,
Ndufa5, Ndufb11, Ndufb5, Ndufv2, Nedd4, Nipsnap1, Nit2, Nme2, Nrbp2, Nrep, Nsdhl, Nudt7, Numb, Orm1, Os9, Osgin1, Otc, Pah, Pbld1, Pdlim1, Pecr, Pemt, Perp, Pfdn1, Pgam1,
Pgk1, Pgrmc1, Phb2, Pigr, Pmpca, Pon2, Popdc2, Ppcs, Prkar2a, Prodh1, Prph, Psma5, Psma6, Psmb3, Psmb7, Psmd2, Psme1, Psmg1, Pttg1ip, Pxmp4, Pyroxd2, Rab5if, Rack1, Rbp1, Rdh16,
Reep6, Retsat, Rfc3, RGD1564906, Rmnd5a, Rnf10, Rpl10a, Rpl6, Rps19, Rps20, Rps6, S100a4, Sar1b, Sc5d, Sdcbp, Sdhb, Sec11a, Selenof, Selenow, Serpina10, Serpina3c, Serping1, Slc22a18, Slc25a10, Slc25a30,
Slco2b1, Smim14, Smpd1, Snx3, Sod2, Sptbn1, Sqor, Srm, Stac3, Stmn1, Sts, Stt3b, Sult1a1, Sumo3, Sypl1, Tcp1, Timm23, Tmed10, Tmed9, Tmem14c, Tmem176a, Tmem50a, Tmem97, Tmt1a, Tram1,
Trappc13, Tsku, Ttc13, Tubb4b, Txn1, Uba2, UGT1A6, Ugt2b15, Uqcrh, Urod, Uso1, Usp38, Vdac3, Vegfa, Wbp2, Wfdc2
